14d EME
Rattus norvegicus, Enrichr library TG GATES 2020

Set type: genes differentially expressed in rat or human cells and tissues after a compound
Resource: https://toxico.nibiohn.go.jp/english/

Genes (141):
Abcb1a Abhd8 Acot12 Adora2b Afg2a ALDR5 Ankrd33b Por Arsb Aspm Atosa Atxn7l1 Axin2 B4galnt1 Bub1 Ccna2 Ccnb1 Ccnb2 Ccng2 Cdc20 Cdca3 Cdca8 Cdkn3 Cenpf Crebrf
Cyp1a2 Cyp3a18 Cyp7a1 Dact2 Ddx52 Dnajc12 Ect2 Egr1 Eif1a Elapor1 Emg1 Ets2 Etv6 Exosc3 Fam13a Fchsd2 Fgf1 Foxo3 Ggt5 Gpcpd1 Gpnmb Grem2 H6pd Hmgcr Hmmr
Hsd3b7 Hykk Hyls1 Il6r Ildr2 Ip6k2 Irf2bpl Irs3 Jund Kiaa1671 Kif20a Kif20b Klf13 Klf9 Cdk1 LOC100912151 LOC102546572 LOC102554026 Lpin1 Lpin2 Lurap1l Meis1 Mfhas1 Mki67 Mllt3
Mmp14 Mrpl47 Mt2 Nabp1 NAT8F6 Ncoa7 Ndufaf4 Nectin2 Noct Nop58 Nr1d2 Nr1i3 Nr3c1 Nusap1 Omd Otub2 P2ry2 Pak1ip1 Pde7a Per2 Pigo Pla2g12a Polr1e Ppan Ppara
Pprc1 Prc1 Prelid2 Prkab1 Proser2 Psat1 Pus3 Racgap1 Rasd1 Rcan1 Retreg1 Rexo4 Rgs5 Ripk4 Sgk1 Sh3bp5 Sigmar1 Slc1a2 Slc1a6 Slc25a45 Slc34a2 Slco1a4 Spc25 Spring1 Ssx2ip
Syne1 Synpo Tent5c Thoc5 Tk1 Tle1 Tmem248 Top2a Trim47 Trim65 Tyro3 Ube2c Vcl Vopp1 Xpnpep3 Zfp189
